Organism: Homo sapiens
Source: Enrichr library L1000 Kinase and GPCR Perturbations
Set type: genes differentially expressed after knockdown, knockout, mutation or overexpression of the named gene
Resource: https://clue.io/

Up-regulated or higher (300):
ABCC9, ABHD6, ACOX1, ADAM20, ADAM7, ADORA1, ADRB3, AHCYL2, ALX3, AMN, AOC4P, AP4E1, APAF1, APOBEC2, ARHGEF2, ASIP, ASMT, ATOSB, ATP1B4, ATP2B3, ATP6V0E1, AVPR1A, AVPR1B, B3GNT4, BARX1,
BAZ1B, BAZ2A, BCL2L10, BOK, BPNT1, BRS3, C13ORF41, C3orf36, CACFD1, CACNA1I, CACNA1S, CACNB1, CACNG1, CCDC134, CCDC85B, CCKAR, CDC42EP2, CDK13, CDK7, CDKN2D, CEACAM3, CFAP70, CHEK2, CHIA, CHRNA10,
CHRNA2, CHRNA6, CHRND, CHRNE, CLCN1, CPLANE2, CPLX2, CRTC1, CRYBA4, CRYBB3, CTSD, CYP19A1, DCAKD, DCLK2, DEDD, DEFB126, DHRS7, DIAPH2-AS1, DLG4, DLGAP2, DLX4, DPYSL4, DRICH1, E2F2, E2F4,
EFCAB6, EFCC1, EML3, ENTPD2, ETV1, ETV3, FAM89B, FBRS, FCGR1A, FFAR3, FGF21, FGF3, FKBP8, FN3K, FOXE3, FUT7, GDNF, GLG1, GLP1R, GLRX, GPR137, GPR50, GPX5, GSK3A, GTF2A1,
GTPBP1, GTPBP10, HCN4, HEXIM1, HEYL, HGC6.3, HIVEP3, HMGA2, HMOX1, HNF1A, HNF1B, HOMER2, HOXD12, HTR1E, HTR7, IDS, IGFALS, IL23A, INSRR, ITGB1, ITGB3, JAK3, KCNC3, KCNH4, KCNJ4,
KDM2A, KIF25-AS1, KIR3DX1, KLF17P1, KLHL1, KLHL35, KMT2D, KRT37, KXD1, LBX1, LHX5, LIM2, LIMK1, LIPA, LMBR1L, LMX1B, LOC100287483, LOC100506571, LOC399904, LOC441601, LRTM1, LY6G6E, LYPLA2, LYPLA2P1, LYRM9,
MAP3K12, MAPK11, MAPK4, MAPK8IP1, MASP1, MC3R, ME2, MGAT3, MIP, MKRN3, MMP25, MPC2, MPIG6B, MROH9, MSI1, MT4, MTHFR, MUC8, MYBPH, MYF6, MYL10, MYLK, MYOD1, MYOG, NEUROD6,
NEUROG3, NFYA, NKX2-5, NKX2-8, NOX3, NR1H2, NR3C1, NTN3, NUDCD3, OBSCN, OR1A2, OR2H2, OR7C2, PACC1, PADI4, PARD6B, PCDHA10, PCDHB6, PCDHGA9, PCYT1B, PDGFRA, PDX1, PDZD7, PEX16, PHF21A,
PHLDB1, PIN1P1, PLCB2, POU2F2, PRAF2, PRAMEF10, PRDM2, PRDM8, PRICKLE3, PRY, PSD, PTGDR, PTMS, PTPRS, RAB11FIP2, RAB4B, RARB, RBMXL2, RECK, REEP2, RNF208, RNLS, ROS1, RPL13A, RSU1,
S1PR2, SARDH, SCAND2P, SCTR, SEMA6C, SERPINA10, SERPINA3, SHANK2, SIGLEC8, SIRT4, SIX5, SLC13A2, SLC16A8, SLC18A3, SLC1A7, SLC48A1, SLC49A3, SLC5A5, SLC9A7, SMIM2, SMPD1, SNX7, SOX30, SOX4, SP3P,
SPATA6L, SPDEF, SPN, SSTR5, ST20, STAB2, SYT5, TAS2R9, TBX1, TBX4, TBX5, TBX6, TCF3, THRA, TNFRSF10C, TNR, TNXB, TP53TG5, TPT1, TRBC2, TRIB1, TRIM13, TRIM46, TUB, UBAP1,
UBTD1, UCP3, ULBP1, UNC5C, VENTXP1, VRTN, VWA7, WAS, WFDC8, WNT8B, WRNIP1, XKR8, XYLB, XYLT2, YWHAH-AS1, ZBP1, ZBTB7A, ZFHX2, ZIC4, ZMIZ2, ZNF132, ZNF460, ZNF471, ZNF576, ZNF79

Down-regulated or lower (300):
MOGAT2 RPL41 FLJ21369 HACL2 RBM12 GOLGA6A USP1 L3MBTL1 RNF216 GLRA1 H3C12 FARS2 SH2B1 FAM135A FAM20B NRF1 OPRM1 MTMR7 RNF31 ANXA2 WSCD2 GSTCD TTC31 CCDC87 RREB1
RPL32 ZBTB3 NPHS1 LRRN2 GCN1 OR7A17 SFPQ DNPEP MAML3 PSMD2 RPS7 ST8SIA3 SPTLC3 MRPL46 NCOA3 SPRED2 PIK3R4 EDA TRAV8-3 RPL37 ATAD5 GOSR1 GAPDH CPN2 IQSEC3
TRAIP IARS2 CDCA8 POLG FUBP1 LRRC8B CCAR2 CEP135 RPL9 NGRN NR2E3 LINS1 PWP1 KCNC4 EFCAB11 SLC45A2 NAA11 NUP54 TULP2 LOC100093698 RASAL2 SNX29P2 JPT2 ZNF334 ACTG1
HNRNPA3P1 SCN10A DPH2 SLC5A4 B4GALT2 SUZ12 LIG3 EBNA1BP2 CASR OR2W1 GRM7 MSR1 OR3A1 ZNF701 MCM3 LOC100130354 ULK4 HTR1D SLC66A3 CDC25C GLI2 TSR3 NOL10 RRP8 CA5A
INVS INPP5K RPS29 KLHDC2 ADCY10 ADSL NRAS GRTP1 TRPM3 FN3KRP NXPH4 B3GALT1 RGCC RRP15 IL10 MTNR1A TTLL5 RPL19 DSCC1 PLA2G3 TIMM9 RPS17 CENPT PRPF31 CLSPN
NUP85 PYCR1 NRXN3 CEP152 NCAPG2 KCNC1 GPLD1 TOP2A ZNF219 FANCA CIB2 SLC19A4P PRO2964 DOCK9 APPBP2 TADA2A TSBP1 ZNF696 ZNF81 KIF24 BRCA1 FASTKD2 LOC100131298 ADAM30 DIS3
HAUS5 SGSM3 KNOP1 RPS10 SYCP1 CYP2U1 SDC1 TOMM70 PTPRB PHGDH OR11A1 GTSE1 ZNF335 TADA3 APOOL RPS18 PKP4 PIK3R5 PTPRJ RAVER2 SCN11A EXOC6B STXBP5L N4BP2L2-IT2 RGS12
MCM3AP-AS1 TACO1 LOC729164 RALGAPA1 PCDHA2 DMC1 RPL30 HERC3 RPS3A GAN RPLP0 KLHL12 GALR1 TBL1Y CDC23 RPS15A CCHCR1 H2AC4 POP4 STAG1 EFNA2 KIAA0087 RARS2 SMC4 DDX54
NCAPH2 CHRNB3 RPL7A AIPL1 CST8 SNRNP200 UMPS TOP3A PRKN RPSA SP2 TRMO UNC45A TP53AIP1 FRAS1 KRTAP2-4 TRPM1 HDAC6 ATP2C1 POU6F2 EWSR1 IFNA14 DBF4B CPS1-IT1 FGF22
APOL5 KCNA1 CLN6 BFSP2 CDC14A PDCD2 ETV7 SRF DENND2D ZNF362 EEF1A1 RPL23A OR7E87P OR2B6 CRYGA RPN1 DDX51 DLG1 TLN2 CACTIN CMKLR2 CERNA1 CCDC177 ZNF592 SEC14L3
FGF12 FBXO22 TAP2 BTK RPS4X NF1 PAK4 RECQL5 GP6 PREX2 TMSB10 FANCC PDPK1 OR10C1 SPO11 EDRF1 RPS23 MRTFA DCAF1 ZNF440 YIF1B TRPC3 CYLD TAS2R4 ITGB1BP1
BBS9 CCDC144A RPL7 ERBB2 TCOF1 TNFSF8 ZW10 FAM182B SMC3 RAB11FIP3 CNDP2 ST8SIA2 MATR3 ANKRD34C OPA1 TRMT44 MALT1 HTT LOC100272228 PDS5A AGGF1 ARHGEF15 NSUN7 TESPA1 RPL27

Set: NRBP1 knockdown 96h HT29
